Gene list: FLT4 knockdown 96h HEPG2
Species: Homo sapiens
Database: Enrichr library L1000 Kinase and GPCR Perturbations
Set type: genes differentially expressed after knockdown, knockout, mutation or overexpression of the named gene
Resource: https://clue.io/

Up-regulated or higher (300):
EMX1, GOLGA1, EPS15L1, NPFF, ZNF467, SV2B, MAP3K10, BTF3P11, FGF8, PREX2, MAP3K11, BRD9, DKFZP434C153, IFNA2, CHAT, GON4L, KANSL1L, PLA2G2F, SEMA6A, CUL9, CABP1, GC, POU3F3, ANKRD55, BIRC3,
DDX27, CLDN9, SLC1A3, ATN1, SLC26A10P, HESX1, CALCR, BACH1, ST8SIA3, LOC100505960, TMEM94, ACOT11, HTR2A, ABCB11, NAG18, RAD21L1, ANGEL2, FCAR, HLA-DOA, RHBDL1, ASIC1, MIR622, STK4, LOC647070, PCDH11X,
CAMTA2, ABHD18, FLJ11292, ERN1, KCNMB2, CHP2, ALOX15, MC5R, CYP1A1, CAMP, GEMIN6, ABCC8, ZNF391, OR3A2, GCNT4, CYP2J2, NSUN5P2, MOCS3, AAK1, ATXN8OS, GARNL3, AKAP5, NR5A1, LIN37, RPS6,
TRMT44, LOC100507424, ZNF79, MLNR, FBXO4, ACR, TTLL1, KLF15, PAPPA2, IGSF9B, ZNF440, PCDHGA11, PLIN2, PAPOLA, CDON, MBD3, NUP54, ZNF135, ZNF862, ZNF780B, MUSK, ZNF208, SMC3, NPR3, ADGRB1,
FZD9, FAM224A, PTMS, DPP3, DCHS1, TNR, DRD4, YPEL1, WNT3, THRA, CDKL5, IGFBP3, ZNF134, KIF25-AS1, OMP, PPARA, PPDPF, ZIM2, ADM2, GUCA2A, GHR, DCC, S100A5, APOL3, CASP8,
UBR2, SPATA1, MAPK8IP1, OR2S2, SOCS1, CLEC4A, ZNRD2, CCL25, ARFGEF2, NOTCH1, COQ8B, SIGLEC5, MYO7B, MICOS10P1, KDM4D, ST3GAL5, PDPK1, RYK, P2RX6, NSDHL, PACC1, SRSF4, FOXD3, ADAM22, ADAMTS6,
ITPKA, ACOT13, INPP5B, IL3RA, VIPR1, MRPS15, H2AC11, TTBK2, ATF3, CBX2, DRD2, SLC25A21, LOC100287590, HACL2, KLHDC8A, POLR1B, SSTR4, DERL2, TBCE, THBS3, IFNGR1, SLC15A3, ABT1, AOAH, GJC1,
TBC1D10B, PLAAT2, PPP1CB, HLA-DRB6, TMEM259, H3C1, RPH3A, WRN, SLC7A4, CYP2U1, OR1A2, CFLAR, ANKRD53, GNB1L, SCO2, DUT, BACE2, CCDC33, MC3R, CCNP, ZNF334, ARHGAP4, MYH14, TIAM2, ZNF112,
PFKFB2, GML, RAD51C, GPR3, DYM, ANG, RREB1, LINC00342, ICE1, SETBP1, ZNF507, MTREX, ADCK2, SOCS7, DRICH1, TRPC3, TTLL5, CD209, ZNF44, ATP8B2, PAX3, SUMO3, RAB26, CIITA, ZNF749,
GPR45, ART4, TFIP11, MED13L, GAS8-AS1, DIAPH2, LPIN1, TRIM15, MASP2, CDKL2, ENTPD3, SSTR5, WSCD2, PRKAR1B, EPB41L5, KANSL2, PAPOLB, CDH20, KCNK13, SHBG, URB1, FOXN3, LOC100507164, FMR1, OR2F2,
L3MBTL1, KCNJ13, GRIA4, OR2B6, SOX3, PANK4, PIK3R4, C14ORF56, OR2J2, DMC1, DLGAP1, CADM3, MLN, PLA2G2E, ELOVL5, PPIAL4A, RPL3, CCT8L2, LGALS3, ORAI2, FGF4, RFX3, CER1, NEK11, CNR2,
BTD, SCAPER, NFKB2, CNTNAP3B, ZNF236, NGRN, SUPT7L, GPR137, ADGB, GPR52, OR6A2, SUOX, ICOS, CASS4, GPR157, SLC8A1, RING1, TACR1, UBA6, GPR31, ACKR3, TBX2, BZW2, SHOX2, SMIM14

Down-regulated or lower (300):
EPHB3, LCE2B, ATXN7L1, GPR25, NFYC, ARL3, KMT2A, MERTK, VARS1, CSTF2, DNAJC8, RAB3B, LIN7C, NCBP1, PTPN1, BNIP3, CLTB, TPM2, VPREB3, TMEM242, DNAJC9, TTC12, SLC8B1, KLF17P1, TNNI3K,
NUFIP1, MEAK7, MRPL48, NAA16, BBS4, QTMAN, PCMT1, RWDD2A, GMEB1, TACC3, GDF15, ZMYM4, SPRYD7, DAZAP2, IZUMO4, DNASE1L2, RBM23, PIWIL1, ARFRP1, KRT37, TOM1, TPI1, SIGLEC8, EXTL1, RPL23AP53,
EXOSC2, NAT2, NSUN7, KIF20B, PRKAG1, HELZ, UGGT2, BORCS8, PGAP2, NEU2, SLC44A1, PRMT3, CDKN2AIP, PPP6R3, SLC9A6, CYP7B1, HPS5, PILRB, FBXW4P1, GALR1, SMC2, GOLGA7, SPTLC1, BCKDHB, ZNF226,
RBFOX1, LOC79999, NSUN3, NUP188, SNX1, ZBTB7B, POLR2A, HGC6.3, ZNF384, OR7C2, PAK1IP1, APOOL, SSNA1, ABCA11P, TRAPPC4, TRIM17, RHOG, INTS6, MSH3, TAF15, INPP5J, MKLN1, NAV3, GP1BB, RTN4,
METTL2B, ENTPD2, ORC5, CSN2, PCF11, HPF1, ADAM8, ATP6V0D1, SH3TC2, DDO, SLC13A2, OLAH, ANKRD26, PIGP, MED27, MGST2, IKBKB, THOP1, ZNF484, DEXI, HNRNPF, GOLGA2P5, PIGQ, ENGASE, IGF1,
RPL15, CAMKK2, CD164, STOML2, TAOK2, VAPB, CCT5, CSN1S1, PSMG2, CIAPIN1, TMED2, RSL1D1, PKP3, LIPG, EREG, COX11, FNDC8, CRNKL1, NUP210, LATS1, ANKS1B, TBL3, ATP10A, EIF5A2, RSRC2,
VRK1, IGHV5-78, BRCA2, HEMK1, H2BC11, XPA, PIP5K1A, TXNL4A, CTDP1, OR7E36P, DCAKD, TUBA1A, WDR77, GTF2H5, CEP76, GIN1, RARS2, GABRR1, TPGS2, NPAS1, H3-3B, CDK18, HNRNPU, TYRO3, NUP62CL,
MAPK13, TMPO, PKIG, RNGTT, FEM1B, HNF1B, APAF1, AKAP7, GOLGA8G, MYH6, TJP1, ROBO4, KDM3B, CELSR2, B4GALT2, GIPR, MYOD1, MED8, POF1B, ARPC5L, PHEX, SRBD1, ARMC8, ZNF613, TMEM208,
LRRC8E, HUNK, VPS33B, SRGAP2, IGFALS, TYMS, ELAVL3, RPL21, ARK2N, STMN1, PHB2, INCENP, GREB1L, GNA12, RAP1B, NR2F6, CPSF6, LDLR, TNNT2, GTF2E2, DDX31, ZC3HAV1, FGF9, SYCP2, CLCN5,
CCT8, BTN1A1, MPIG6B, SZRD1, TEDAR, RINT1, ZNF536, KPNA1, SMG6, SLC19A4P, ULBP2, PRKAB1, CPNE7, CORT, SMYD5, NONO, BRCC3, LLGL2, NET1, RPL3L, NBPF10, CSTF1, NDUFAF3, URGCP, CAND1,
PROSER1, TUBB1, PTPN18, NPHS1, PDE3A, C6orf120, NCAPG2, ROM1, RBM4, FBXL2, LYPLA2P1, PAX5, TIPIN, UNC5B, SHTN1, KIF18A, EIF3J, UBE2E3, THTPA, MED4, CTDNEP1, FBXL5, TIMM8A, HMGN1, TEX2,
ARCN1, LYRM9, CDKN2B, GJB1, TSPYL4, PITX3, COL16A1, RNF8, TP53AIP1, CARD14, CD72, C1orf159, GSTM1, PICALM, DMRT1, TMPRSS11D, KAT2A, CD22, QPCTL, LIMK1, CDC23, PRKRA, MLL4, ZNF248, COMMD9
